Organism: Homo sapiens
Source: Enrichr library RNAseq Automatic GEO Signatures Human
Set type: genes differentially expressed between conditions of a GEO RNA-seq study

Up-regulated or higher (250):
ABC7-42418200C9.1, ACADS, ADAP1, AGTRAP, AIP, ALG1, ALOXE3, AP5Z1, ARL2, ASPSCR1, ATP5MC1, B3GAT3, BRME1, BSCL2, BST2, C11orf68, C19orf48P, CACFD1, CC2D1A, CCDC107, CCDC124, CCDC167, CCDC88B, CDIPT, CDK10,
CDT1, CELF4, CHAC1, CHCHD6, CHPF, CLCN7, CLN3, CLSTN3, CLU, CNP, CNPPD1, COL17A1, COL9A2, CSRP2, CTB-25J19.1, CTSH, CUEDC2, CYB5R1, CYBC1, CYP27A1, DDRGK1, DEAF1, DEDD2, DGAT1, DGCR6L,
DHRS7B, DISP2, DLL3, DNAJB2, DNAL4, DNASE2, DNPH1, DPM3, DPPA3, DTX3, DYNC2I2, ECI1, EIF4EBP1, ELOF1, EMP2, EMX2, ENDOV, EPHX1, ETFB, EVI5L, EXD3, F8A1, FAAP100, FAM107A, FAM171A2,
FAM229B, FAM3A, FANCG, FDXR, FKBP2, FUZ, GARIN5A, GCM1, GDF15, GHDC, GLI4, GPR137, GPR85, GPRIN1, GRIPAP1, GSTK1, HAS1, HAUS7, HDAC11, HDDC3, HGS, HINT2, HMOX2, HSD17B14, HSPA1A,
HSPA1B, HSPA6, HSPA7, HSPB1, HYAL3, IBA57, ID1, IFI27L1, IFI27L2, IFI35, IFITM1, IFNL1, IGHG4, IRF7, IRF9, ISG15, JPH3, JUND, KCNG1, KHDC1L, KLC3, LAMTOR4, LMF2, LMO3, LOXL1,
LRFN3, LRRC37A, LRRC45, MAP1LC3A, MAP1S, MAP2K7, MAP3K10, MAP3K11, MAP4K1, MBD3L2, MBD3L3, MCM5, MCOLN1, MIB2, MICOS13, MIF4GD, MMP24OS, MPV17, MYH14, NANOS1, NAT14, NCAPH2, NOP53, OPRL1, OPTN,
ORMDL2, P2RX4, P3H3, P4HA2, PAQR4, PBXIP1, PCED1A, PEX16, PICK1, PIDD1, PIGQ, PNMA6A, PODXL2, POLD1, POLR2J4, POLRMT, PPCDC, PPP1R16A, PRADC1, PRAMEF12, PRAMEF15, PRMT7, PRRG2, PTDSS2, QTRT1,
RABGGTA, RADIL, REEP2, RENBP, RFXANK, RHOD, RIMS4, RNF150, RNH1, RP11-321E2.10, RP11-321E2.13, RP11-402P6.12, RP11-432M8.11, RP11-432M8.17, RP11-554D14.4, RTN4R, RUSC1, SART1, SCARA3, SCO2, SCUBE1, SERINC2, SF3A2, SFN, SGSM3,
SH3BP5L, SIL1, SIRT2, SLC12A7, SLC16A13, SLC25A48, SLC27A4, SLC34A2, SLC38A10, SLC38A7, SLC39A3, SLC39A7, SLC48A1, SMPD1, SPNS1, SPR, SSU72L1, SSU72P6, SULT1A4, SYMPK, TAF6L, TEDC2, TEX264, THEM6, TMEM179B,
TMEM205, TMEM216, TMEM258, TP53I13, TRIM25, TRIM43B, TRIM51BP, TRIM72, TRMT1, TRMT2A, UQCC3, VARS2, VPS18, WBP1, WDR54, WDR81, XAB2, YIF1B, YIPF2, YJU2, ZDHHC12, ZDHHC8, ZNF316, ZNF688, ZNRD2

Down-regulated or lower (250):
GTF3C4 CAMSAP2 AXIN2 GNA13 TGIF1 SETD2 DDX3X NCOA6 PLK1 PSD3 OVOL1 YTHDF2 BRIX1 ENC1 KLF10 ADAMTS9 DNAJC14 C3orf38 ARHGAP29 KBTBD2 VAPA DLC1 WTAP AURKA FNDC3B
PUM1 TRIM6 CLK1 PPTC7 NUDT4 CCNA2 CRK ID2 CCNL1 NR3C1 HIPK1 NRBF2 RGPD5 ZNF649 IL6ST SPTY2D1 CDCA2 SMAD4 SOWAHC PNRC2 UBE3A ARRDC3 FRMD6 RNF2 CCNB1
SOX17 YAF2 MYC PTPN9 BHLHE40 AGPS BCOR CDC73 HNRNPLL PCF11 WEE1 CCDC121 CDCA8 RIC1 IGF2BP1 HEG1 SGK1 ZNF14 ZRANB1 ARHGAP21 RAD21 DUSP16 HIPK3 SH3RF1 WNT9A
USP43 SOCS4 HJURP CREBBP CILK1 RP1-152L7.5 CDK12 TET3 SCAF8 ZBTB21 NKRF CDKN1B MSX2 PLPP3 WAC TAF5L SNX9 H2AC6 TSHZ3 PAK2 NCOA3 JADE2 LRATD2 BAMBI LYSMD3
PRDM1 WAPL SERTAD3 ZBTB2 ITCH LARP4B FASTKD3 ADNP2 PLCL2 ARFGEF2 SOCS3 NCOA2 MORC3 FBXW11 VPS4B ZBTB35 WDR26 TNKS2 MAP3K7 HEY1 GZF1 NUAK1 UBE3C NUP153 CCNT2
IVNS1ABP PIKFYVE FUBP1 GOLPH3 ZNF608 DUSP1 ERRFI1 PPP4R3A EFNB2 KCTD9 ZFX PPP2CA RASD1 YTHDC1 MEX3C NEK2 ARID4B FBXO28 SEC24A RLF SMNDC1 AKIRIN1 THAP1 ING1 CEP55
RAB5A TET1 PURB MRPL44 JMJD1C ADNP BTAF1 RDX PPM1B VIRMA KLF4 ZNF217 ZNF281 PCBP1 CAB39 NUP58 FBXO34 PHLDA1 CLPX UBAP1 TIPARP PLK2 FBXO45 KIF5B NAA15
AMD1 MSC SMAD1 MYO10 WASL ZMIZ1 EP300 TFAP2C SEC24B SQLE TFB2M BMPR1A AC096949.1 PPM1D HYCC1 MAT2B G3BP2 PNN H2BC18 FILIP1 LYN NR1D1 KLF6 KDM5B PPP1R12A
SMCR8 ZZZ3 CNOT2 DLX2 MCMBP ZNF614 PUM2 ESRP1 GSK3B ZNF251 ARHGAP11A ZNF597 ARHGAP35 RAPGEF2 ADM GRHL1 MCL1 SPIN1 ASH1L PRPF38B AFF4 AGO2 GTSE1 EXT1 CHSY1
WDR43 HTR7 PANK3 PKP2 DNAJC13 MTDH FEM1C PTP4A1 SON ZHX2 USP10 CXCR4 CITED2 PPP1R10 DIP2B NANOG FASTKD5 SP4 BHLHE41 B3GNT2 RNF19A CDV3 LIN28A AHCTF1 CTDSPL2

Set: Infertility Switches Nanos1 Anti-Apoptotic GSE134802 1
Study: GSE134802
